# MMP16

Organism: Homo sapiens
Source: CM4AI KOLF21J CRISPRi Gene Perturbation Atlas, Harmonizome

Up-regulated genes (189):
SLFN12L, WNT9B, POU2AF2, TNR, SBSN, CLEC5A, STMND1, IL37, CLEC4D, FNDC9, KLHL33, AGPAT5, OR52K1, TSGA13, DAPK1, RFPL1, ACY3, CFAP126, TEKT1, GNG5B, NT5DC4, CLDN2, PNISR, ZNF579, PLA2G12B,
GOLGA6B, FPR2, FAM153A, FLYWCH2, IL2RA, MLLT1, CLDN10, ADRA1B, SLC6A3, LOC124902436, SLFN11, LRRD1, PMCH, TOMM6, CHST11, LGALS7B, MEOX1, CCNB3, CH25H, SOX14, SLC30A6, SASH3, AIPL1, LRRC32, AQP10,
TBC1D26, COXFA4L3, RBP4, MUC7, PRR4, LMAN1L, NOTCH2NLB, DEPDC5, KCND1, DNAH14, CD3G, MYF6, PHF24, ANKRD61, CTSG, ADAP1, GFI1, CHRNB4, ALPG, CDK8, PLEKHO1, RAE1, ZNF596, DRC2, PTPRN2,
FOLH1, FBXW8, OVOL2, C22orf42, USP15, NTMT1, FAM9B, BTNL9, ADARB1, TAS2R13, FOLR2, AWAT2, TDRD10, CSAG3, ZNF257, GATA2, HTD2, NAT16, ROS1, PBXIP1, GOLGA8K, LIX1, CYP27B1, PGAM2, FGD1,
B3GALNT2, ZFAND4, EVI2A, MS4A8, SECTM1, TREML2, EPHB3, IZUMO4, LOC124901449, ASB17, ZNF85, CLDN16, CATIP, TBC1D21, MC5R, GMNC, NEK4, FMR1NB, EPB41L4A, PKDREJ, CALHM1, SKAP1, METTL3, LIPJ, REG1A,
SLC12A5, GIMAP4, SPTLC1, LINC02798, KLK11, INHBB, SOWAHB, UNC45B, DMBX1, AQP7, CFI, DMRT2, PATE1, SMKR1, CXCR6, TBL3, FGF18, PLPP4, RTCB, GPR83, PTGFR, RNF20, DNAJC24, SPRR1B, NR5A1,
WDPCP, GREM1, SLC22A24, SETD1B, MMP3, KASH5, ANO10, SIM2, RTN1, CHRM1, SNCB, DAPL1, ZFAND3, FPR1, SLC4A1, SAMD11, ASCL3, PASD1, AZGP1, AKR1C2, TBC1D19, B3GLCT, MYOC, CCL15, OR13H1,
SFTA2, DRC5, ZMYM1, METTL21C, NXPE1, TGM6, EDN2, CBX8, FCMR, SPATA4, USP17L2, ABCG5, ACKR2, LCN9
